Organism: Homo sapiens
Source: CM4AI KOLF21J CRISPRi Gene Perturbation Atlas, Harmonizome

Up-regulated genes (276):
ABCA9, ACVR1, AGTR1, AIRE, AK8, ALX4, ANKRD62, AOAH, APOC1, AQP6, ARHGEF15, ARHGEF33, ARMC12, ARRB1, ATP10B, ATP5ME, BATF3, BCKDHB, BCL2L15, BDKRB1, BMP8B, BSND, BTLA, C11orf86, C17orf107,
C1orf105, C1orf174, C3, CA3, CAB39, CALHM2, CARD18, CCDC170, CCDC188, CCL5, CCNA2, CCNK, CD160, CD70, CDK11A, CEBPA, CFHR3, CHCHD5, CHRNB4, CHRNG, CHST2, CLIC5, CLK3, CNTNAP4, COA3,
COL1A2, CRB1, CSRP3, CST4, CTAGE9, CXCL16, CYP3A5, DECR1, DEFB124, DGCR6, DLK1, DNAH2, DNAI1, DPEP1, DPPA4, DYNLT4, EDN3, EFCAB12, EIF3G, EIF4E1B, EPHX2, EPX, ESRRA, FAM167B, FAM240C,
FAM3D, FAM78A, FBXL20, FBXO11, FEZ1, FGF23, FOXH1, FPGT, FRMPD1, FSCN3, GAL, GGT5, GHRH, GHRHR, GLOD5, GLRB, GNAI3, GOLGA6L10, GPS2, GREP1, GRM6, GSTA1, GTF2A1L, GYPB, HAL,
HBA2, HEATR1, HEATR9, HES4, HHLA1, HLA-DQB1, HLA-DQB2, HMX2, HPGDS, HPR, HRG, HUS1B, IDH2, IFIT1B, IL12A, INTS5, ISLR2, ITGB7, ITLN2, ITPKA, KCNA2, KCNG2, KCNQ2, KCNT1, KCTD19,
KHDC3L, KIF1B, KLHDC8A, KRT86, KRTAP13-4, LGALS3BP, LHX2, LMOD2, LRRC24, LRRC46, LTB, LUZP2, LYG2, MAOB, MAP1LC3C, MAT2B, MBLAC1, METAP1, MGAM2, MIA2, MIB2, MNX1, MSH6, MUC6, MYOM3,
NDRG3, NIM1K, NPIPB9, NPY5R, OAF, OOSP1, OR2F1, OR6B1, OTUD5, OVCH2, PARP15, PAX5, PCDHA8, PCNX4, PDE6G, PDHX, PFKFB1, PGA3, PIWIL3, PLA2R1, PLCZ1, PLD3, PLIN1, PLIN4, PLPPR1,
PLXDC1, PNLIPRP2, PNMT, POLD3, POLR2K, PPHLN1, PPP1R2B, PRAM1, PRR4, PRSS35, PRSS50, PRSS55, PXDNL, RAB7B, RAI2, RAMACL, RAPGEF4, RASGRP3, RNF227, RPS6KA4, RPS9, RSPH10B, RSPH10B2, RTL6, RUNDC3B,
SCUBE2, SFRP4, SFTPD, SHISAL2A, SHOX, SLC10A6, SLC16A8, SLC18A3, SLC25A52, SLC26A9, SLC28A2, SLC30A6, SLC35G6, SLC38A3, SLC4A1, SLC66A3, SLC9A2, SLFN11, SMC2, SMIM28, SMPD1, SNAPIN, SPATA9, SPHK1, SPIN4,
SPINK7, SPINT2, SPINT4, SPMIP11, SPOCD1, STMND1, SVEP1, SYNPO, TBXT, TFEB, THBD, THY1, TM4SF20, TMEM121B, TMEM176A, TMEM196, TMEM233, TMEM255A, TMOD4, TMPRSS7, TRIM44, TRPM5, TSPAN4, TSPYL2, TSSK6,
TTC16, TTC31, TTC9B, TTLL10, UCN, UCP1, UPK3A, UTS2, UTS2B, VCX, VMP1, VTCN1, WAS, ZBED4, ZC3H7B, ZFP14, ZNF124, ZNF165, ZNF25, ZNF354A, ZNF471, ZNF492, ZNF503, ZNF573, ZNF628,
ZNF862

Silenced gene: SNX12
